# Creb3L1 Anterior Corticotroph Att20 GSE147978 1

Organism: Mus musculus
Source: Enrichr library RNAseq Automatic GEO Signatures Mouse
Set type: genes differentially expressed between conditions of a GEO RNA-seq study

Up-regulated or higher (250):
1810055G02Rik, Abcc8, Ablim1, Ablim2, Acaa2, Acacb, Acsl3, Acss2, Adap1, Ahsg, Aldh1l2, Aldoa, Alkbh5, Ampd3, Ankrd6, Anxa2, Anxa5, Ap1m2, Appl2, Arid5b, Atp1a3, Atp1b1, Atp2a3, AU040320, B3galt5,
B4galt4, Bace2, Baz2a, BC048546, Bcam, Bcat1, Bglap3, Bhlhe40, Bnip3, Bspry, Ca9, Cacnb1, Camk2n2, Camk4, Ccdc124, Cdc50b, Ceacam1, Chp1, Cisd3, Cldnd1, Clu, Col18a1, Creb3l1, Cst6, Cth,
Ctsd, Cyb5a, Cyp2s1, Dach2, Derl1, Dgat2, Dhcr7, Dhrs7, Dmkn, Dock6, Dusp8, Lbp, Elapor1, Elf3, Entpd3, Ephb2, Ephx1, Ero1a, Espn, Espnl, Esrp2, Fabp5, Faim2, Fam162a, Fbxw2,
Fetub, Ffar4, Foxj1, G6pdx, Gaa, Gale, Galk1, Gapdh, Gas1, Gcat, Gm13394, Gm13889, Gm6166, Gm7336, Gnpda1, Golm1, Gpd1, Gpi1, Gsdma, Gtf2h1, Gys1, H2-K1, Has1, Homer2, Hpdl,
Hpn, Hsd3b7, Hspb8, Ier3, Ift122, Igdcc4, Insr, Ipo11, Isg20, Kbtbd11, Kif19a, Klf6, Klhl20, Klk1, Krt17, Krt80, Kyat3, Lad1, Lamb3, Lbh, Lbhd2, Ldha, Limch1, Lmnb1, Ltbp4,
Ly6g6c, Lypd8l, Mapk13, Mgat3, Mien1, Mknk1, Mkrn2os, Mob1a, Mpp2, Mpp3, Msmo1, Mt1, Mt2, Mtus1, Muc20, Muc4, Myadm, Myo1c, Napb, Ndrg1, Ndufv3, Nefl, Nfkbia, Nhsl3, Niban1,
Nptxr, Nrcam, Nrp2, Oat, Omp, Ost4, Padi4, Pcsk1, Pdk2, Pdzd2, Pfkp, Pgam1, Ggt1, Pglyrp1, Pglyrp3, Pkm, Pla2g2f, Pla2g6, Plat, Pld3, Plekha2, Plxna3, Pomc, Prex2, Prr15l,
Ptprn, Pxmp4, Pycr1, Qsox1, Rab26, Rapgefl1, Rasal1, Rgs10, Rhoc, Rnf141, Rnf152, Rnf38, Rtp1, S100a11, S100a14, Sack1e, Scnn1a, Scnn1g, Selenbp1, Sema6b, Serpine1, Sgms2, Shc1, Slc16a3, Slc2a1,
Slc38a3, Slc39a1, Slc41a2, Slc5a5, Sln, Smox, Sprr1a, Sqor, Srcin1, Stim2, Stx1b, Syn2, Syne4, Syngr1, Syt4, Sytl2, Tapbp, Tbx19, Me1, Tent5c, Tesc, Tgm2, Tjp3, Tmem161a, Tmem176a,
Tmem176b, Tmem184a, Tmem72, Tmprss4, Tnfaip3, Tnik, Tnks2, Tom1l1, Tpi1, Tpp1, Tram2, Tspan1, Tspan17, Tuba1c, Tubb4b, Uhrf1, Upk3a, Vax2, Vcl, Wfdc2, Zbtb4, Zdhhc6, Zfp750, Zmynd19, Zwint

Down-regulated or lower (250):
Ets1, Vwde, Slc1a2, Krt23, Tmsb4x, Gpr27, Lpcat1, Cnot6, Eln, Spock2, Trpc4ap, Dnmt3a, Elavl1, Siah2, Dock10, Rab31, Marcksl1, Map3k15, Cyth2, Farp1, Lzts1, Pak2, GM10040, Gdpd1, Mfge8,
Zcwpw1, Mybpc1, Septin5, Cldn12, Txnrd1, Kcnh6, Zcchc14, Alpl, Dusp5, H2-T23, Gucy2c, Hdac11, Cdhr1, Sdk1, Ralbp1, Ywhae, Snrk, Rybp, 1110002E22Rik, Lpgat1, Gnas, Rapgef4, Grik2, Lrrc8b, Ntrk3,
Cbfa2t3, Timp2, Dvl3, 1700048O20Rik, Tgm7, Cacna1a, Thsd7a, Spast, Noct, Zim1, Cbfb, Leprot, Nedd4l, Coro2a, Ank, Wscd1, St3gal6, Ahi1, Inppl1, Ubqln1, App, Foxa2, Ece1, Sirpa, Dio2,
Cbx6, Map4k4, Sod3, Megf11, Mycl, Sema6d, Bex1, Ostf1, Rab3ip, Add2, Cdhr5, Kcnc1, Sptan1, Plxna1, Tbc1d8, Tlcd4, Kit, Socs5, Ints5, Slc36a1, Ptprn2, Cnnm2, Khdrbs2, Pcdhb3, Grm2,
Extl3, Lrrn3, Hepacam2, Mtcl1, Arfgef1, Slc38a6, Snx18, Rbm17, Nono, Sgk1, Gprc5b, Epha5, Pik3r2, G3bp2, Mims2, Prkacb, Prdm6, Arsg, Pkdcc, Dennd2a, Entrep2, Mllt11, Rap1gap2, Gdpd3, Insrr,
Klhdc8a, Ppp3ca, Heg1, Ankrd44, Slc7a14, Gpsm1, Tle3, Sox4, Sobp, Hnrnpab, Pappa2, Zdhhc8, Smyd2, Slc17a7, Nopchap1, Dmpk, Chgb, Tanc1, Etv1, Heca, Ptprd, Npc2, Tbc1d9, Dock4, Negr1,
Cacna2d2, Rin3, Sorbs2, Enc1, Mbtd1, Sult4a1, Ttc28, E2f7, Casp3, Lfng, Prox1, Sh3kbp1, Arpc5, Mtss1, Gmip, Mex3a, Sct, Grin3a, Arhgap45, Cdh2, Bcl2, Mfsd6, Adamts9, Snx30, Lpin2,
Armcx4, Dnaja4, Pomgnt2, Dgkz, Gadd45a, Igfbp4, Sgip1, GM9864, Agap3, Fras1, Kcnq5, Clptm1l, Syt5, Npy1r, Bmf, Tspan7, H2-T27, Mapk6, Stxbp1, Nt5c2, Cadps, Fam174b, Prrt3, Cerk, Cxcr4,
Mef2a, Elf2, Cyb561, Kctd13, Tomm34, Nt5e, Rab3gap1, Mras, Hes6, Sec22c, Cmtm4, Ssmem1, Pip4k2c, Amotl2, Il6ra, Shc2, Arhgef18, Nsmf, Prkar1a, Wdr31, Scg2, Pcsk6, Dscam, Snn, Smpd2,
Ddx41, Dll3, Trmt9b, Elf4, Vldlr, Kif26a, Castor2, Anks6, Ube2j1, Mical1, Rtn4, Cpt1a, Hs6st1, Cdkn1a, Dock8, AC149090.1, Eml1, Nsg1, Hexa, Srl, Lgals3bp, Arid2, Trib1, Neurod1, Sbk1

Study: GSE147978
